Organism: Homo sapiens
Source: Harmonizome dataset Carcinogenome Chemical Perturbation Carcinogenicity Signatures
Set type: small molecule perturbation
Association: gene-small molecule perturbation associations by differential expression of gene following small molecule perturbation
Measurement: gene expression by L1000 assay

Increased expression (1000):
HSPA1A, HMOX1, FOXO4, P4HA2, NUCB2, CNRIP1, DNAJB2, NUDT9, NCK2, ST6GALNAC2, SYF2, DSG2, NANOS3, TIMP2, TMEM59, PRSS23, IGFBP3, GABARAP, LRP10, CALCOCO1, SQSTM1, PIK3R3, GCC2, TM9SF2, HOXA5,
IGF2R, HDAC5, PDXDC1, ECH1, GOLGB1, PTPN6, CIRSR, PHF21A, PNRC1, ZMIZ1, ULK1, ABHD4, ERBB3, UFC1, WBP1L, TMEM94, VAV3, HSPA1B, TM9SF3, ATP6AP1, CCDC28A, MINDY1, LPGAT1, BAZ2B, PSG2,
S100A4, CLN3, MTCH1, SLC2A10, ABCB6, SPSB3, LRRC41, RAP1GAP, DECR1, WASHC5, PROS1, MMAB, ST13, ATG2A, PBXIP1, VAT1, TMEM50A, WDTC1, CEBPA, FBXW4, ATG2B, ZNF384, INTS3, KLK1, FBRS,
GIGYF2, GALNS, VPS11, VPS39, CASP7, CDKN1B, PRAF2, CEP162, GRN, PDLIM1, CACFD1, TCF15, FAT1, HMG20B, PHIP, FOS, BAG6, MAGEA8, HDLBP, SCPEP1, PHF1, QPRT, NFKBIL1, SAP30L, CTSA,
STXBP2, RABEP2, NDRG1, CRIPT, GNL1, CNPY4, EIF3L, ZC2HC1C, WHRN, SRP14, MINPP1, ZNF292, AFTPH, FUZ, SLC35E2B, CDIPT, NUPR1, ORAI3, HSPA8, WIPI1, SATB1, ATP9A, TTC17, SDK2, SARAF,
MAMLD1, ATG14, ENTPD2, IGF1R, BNIP3L, UBQLN2, PDK2, CUTA, SSR4, MAP7, RB1CC1, GATA3, ATG13, SNX6, TRPV4, MYLK, LMBR1L, FAXDC2, OS9, PINK1, ATG9A, LMBRD1, CALU, ADAMTS5, BEST1,
CLCN7, RETREG2, MFGE8, OSBPL2, GSDMB, PLCD1, LITAF, ZSWIM8, CCNG2, SHC2, SIL1, TRIM11, HSPB1, IFT20, CNNM2, TCTN1, HS1BP3, YPEL5, CALCOCO2, IGFALS, MXD4, CCNB2, ING4, RGL2, ARFIP2,
AGR2, DNAH7, UNC50, ATF7IP2, STIM1, OPTN, SYNRG, ROM1, MBTPS1, PRCP, GABARAPL1, SPAG7, CUL7, IP6K1, UBE2L6, GRAMD1C, FABP3, INSR, PNPLA2, CLTC, COL2A1, ATP6V1E1, PSMD4, ANKMY2, ADI1,
ERO1B, KLHDC2, PDCD4, GRIP2, PBLD, MAP1LC3B, FABP2, ARID3A, HSD17B14, VIPAS39, KCNK10, LMF2, ITM2B, HMX1, TMEM212, PTOV1, DNAI1, CDKN2B, ADGRD2, SLC30A3, DNAJB1, ART4, OFD1, RRAGC, APH1B,
INPPL1, TRAK2, UBE4B, NCOA1, GDPD3, KIR3DL3, MAGED2, ITFG1, HR, PERP, HTR6, PIWIL1, MED23, CCPG1, KLHDC10, NBR1, EFHC1, FDXR, UGT2B15, GDPD5, FBLN2, RAB17, ERCC5, OSER1, NR3C1,
CTAG2, TP53TG5, HERC1, ANKZF1, USP9X, MYL6B, GPC1, ZNF358, KEL, PIK3C2G, PIK3C2B, MUC13, DNAJB4, SKIC2, TSPYL2, ROPN1B, RING1, TERF2IP, EXOC3, ITM2C, DHX38, FAM13B, PCM1, SRD5A2, FRMD4A,
UNC5B, CDC25B, ABCA5, NOTCH1, CYTH2, MAP2K5, ANXA13, BSDC1, NCALD, KLHL21, MAGEA9B, WDR13, UGT2B28, PKD1, COL11A2, VPS35L, UCP2, OSBPL9, SLC1A6, DAB2, CGB8, PLD2, GABARAPL2, SAP130, EIF3H,
SLC5A3, MBNL3, ELSPBP1, INO80B, IBSP, TRPV5, SNX3, KDM5A, FUT5, TFAP2C, MCOLN3, MBD5, ZNF646, MAN2B2, TLX1, TRIM62, ALG12, ADGRG6, EPPIN, NADSYN1, BCORL1, SPATA31C1, IST1, BCAS1, PGPEP1,
MAPK8IP3, SIM1, ZNF638, TPM1, LETMD1, FKBP6, ACAD10, GPX4, PSG3, PLA1A, AKAP4, APOL1, MARF1, LOC128125814, STAG3, SOX3, MIA, GSTZ1, ELAVL3, CDKL3, UBA7, RPS27L, COPG1, PKIG, VWA5A,
PSG5, HEXA, CFB, SULT1A2, MMP3, PSG7, CD22, CYB5R3, DNASE1L3, CCNG1, NXF2B, WIPI2, CATSPERH, CRYBB1, CTDSP1, DENND2D, LAMP1, LLGL2, SETD1A, LMF1, HOXA3, ADORA1, STON1-GTF2A1L, PPME1, PLXNB2,
WRNIP1, AMN, TUT1, PUM1, MAGEA10, N4BP2L1, PPFIBP2, KDM6B, APOL2, RBM22, SIRT2, SAMD9, CCDC71, ERBB4, MAT1A, TJP3, SERINC3, BTN2A2, MNX1, JHY, TPPP, HNF4G, NGFR, FIG4, STAT2,
RAB15, SULT1E1, PCDHA10, CRELD2, MPPE1, PHF8, COL21A1, OPRPN, MARK4, KLHL25, HSPB8, ARAP1, UBE2H, DOCK1, VPS9D1, GBA1, NOP53, ROCK1, GAK, USP11, PSG4, VPS51, ACTMAP, SOX30, CIB2,
HECTD3, PIP5K1C, ERN2, B3GNT3, SEMA6C, DCAF13, RNF103, PXDC1, ZNF446, BCO1, DDR2, BORCS6, UPK3A, MOGAT3, SEC24A, MYO7A, TSGA10, YPEL1, TRANK1, SHCBP1L, YIPF3, COX6C, PI4KA, SLC29A3, SIX6,
NPHS1, CHKB, VPS41, FAM8A1, HEY2, CNPY3, CHRNA2, CPQ, ATP6V1B1, CALHM2, VCX3A, ELAPOR1, SEL1L, POLH, PLCG2, ITGAV, UPK3B, CYP2W1, SLC27A3, UGDH, CTSF, ISYNA1, TBC1D3G, BLOC1S1, PTCRA,
SPACA9, KIDINS220, PCDHGB5, PIGU, AGBL5, TMUB2, FASLG, MAGEH1, CD160, CBFA2T2, PAOX, BAZ2A, ARHGAP17, BIRC7, UBQLN3, DNAI4, SCT, MXI1, CTSV, TLE6, MORN1, FAM174B, DKKL1, CREBBP, ARID5A,
TSPY2, PGAP3, RAB40B, COL15A1, NLRP4, CRYAB, PLXND1, PYHIN1, UBXN1, GRB7, GPKOW, UBN1, FXR1, AP5Z1, EFNB3, PLEKHM2, ERBB2, TTLL10, ZNF536, PRM2, SLC49A3, ZBP1, LOC122526780, RAB13, MAP3K12,
VSX1, PLEKHF1, CSP2, HHAT, DNAJC4, INPP5K, POMT2, HS3ST3A1, EML1, ARVCF, SLC9A2, GPR153, EEIG1, EGFL6, CYP4F12, TSKU, TAAR5, PPP1R11, P4HA1, SLC26A1, CYP26B1, NPC1, PLA2G6, AP1G1, TSC1,
TRIM49D2, A4GALT, NRCAM, ADARB2, HERC2, KCNA4, PROZ, DPY19L4, SLC44A1, SLITRK2, LOC124907012, KDM4A, SLC67A1, SMARCC2, OPLAH, OGA, TBX19, MXD3, PSG9, TTC38, RARG, CORT, UBR2, SIK2, VRTN,
TCF25, NNT, DNASE2, IQSEC2, NUP133, PTP4A3, HTR1E, RHOQ, COX7A1, SEMA5A, ANKS1B, RGS9BP, DHX40, RNLS, HBB, LOC105379278, MYL6, KIFAP3, REM1, CLDN8, PSG6, UAP1L1, USO1, ZNF688, CYB5R2,
SCRG1, WSCD1, KAZN, MYO6, MISP, CCDC9, CCDC181, NPIPB5, GOLPH3L, STX5, APOBEC3F, EMC10, SENP2, HPS1, TRPV6, NEK7, AAMP, ZCCHC14, SCCPDH, APOD, HECTD4, TENT2, TAX1BP1, GHR, AMOT,
ZFTRAF1, LAMP2, FAM168A, GPRC5B, GJC2, ALX3, IL7, COPB2, CTDSP2, CXXC4, TSC2, DYRK1B, MANBA, GPR143, CLCN1, UNC13A, KIF3B, RAB26, MROH9, SLC2A4, PNMA3, UBR7, YIPF1, NUMA1, DOK2,
SRCAP, MAGEA1, KCNK2, PTEN, WDFY3, PIK3R2, DRC9, SLIT3, MAGEB3, ZNF33B, BRD8, CRH, SLC5A5, FBXO31, CCL22, COPZ2, IDH2, PCDH1, TP53BP1, ARHGEF12, ACTL8, USP29, TBX6, KIAA0232, ANGPTL2,
FGF17, OTOR, WIPF1, FAM114A1, CPEB3, PPP2R2B, JADE3, CD63, ZKSCAN4, P3H1, PDGFD, SYNM, HSPH1, TDRD1, GAGE1, PDE1C, CREB3L2, ADGRG1, SLC28A2, SCGN, SOX10, ATP6V1H, GPR162, CYP2C19, ARSA,
RUFY1, AMHR2, MYLK3, C1QL1, DDOST, TCP11, SLC9A5, GABRP, TEX14, PRKACG, AAMDC, CRELD1, ARHGEF7, RGPD8, MEGF8, CSAG2, SEMA6A, TRIP12, FMOD, RARB, NCOA6, PLEKHG6, PCBP3, MANSC1, PFKFB4,
MBNL2, NGB, AGPAT4, HAND2, MMRN2, CNPPD1, ATP2A3, FAM110A, MSI1, B3GALT4, DNAL4, BBC3, ABI2, ZNF224, FAM53C, CADM1, SRPK3, POU3F4, NGF, HBP1, ZBTB22, USP47, PRKCSH, NKX2-8, STX4,
ARID4B, MYBPC3, TRAPPC9, IRF6, GAA, MMUT, ABCG5, TBC1D31, SPAG8, HOXA6, NLGN3, DNALI1, IQCC, ARHGEF10L, LCMT1, ASCL1, TDRD3, BICDL1, ZNF205, CHPF, RBMXL2, PRKCD, ACAP1, NINL, EVA1B,
TP53AIP1, INHBC, BAIAP3, CNGB1, SYT5, OR3A3, KIR2DS4, GCM1, TNKS2, HOXA4, HOXC4, STAU1, REPS1, SEC24B, CASP9, NFATC4, TM4SF20, WNT11, TACR1, PAMR1, DNAH6, SSUH2, TBC1D17, ZNF219, HIF3A,
KCNF1, CLDN14, ACD, CD5L, ANXA11, SART1, P2RX3, MAGEA12, MYO1D, CX3CL1, NDUFB11, PGAP6, LNX1, DMPK, SEC31B, MAGEB4, VGLL1, SH3BP5, GREB1L, CD200R1, KEAP1, TMEM127, CLCNKB, DAZAP2, TEAD3,
ERCC3, ADAMTS13, TCIRG1, SPRING1, H2AC25, ASB8, SF3B2, GPR25, MMP24OS, CYSLTR2, DNAI2, KCNJ2, GFPT1, EMP2, ZNF155, CRISP1, B4GALT4, CCDC92, FOXJ2, SAP25, MOCS1, OVOL2, FLT4, OCA2, NFE2L1,
SLCO1A2, IGBP1, PACS1, SPCS2, NR6A1, MAN2B1, CLCNKA, GAGE8, DHRS7, HOXB3, UBXN6, GM2A, TAAR2, ERMAP, DMRT1, COL9A2, BPTF, CRISP2, DENND4C, FAM117A, OR7A5, RNF122, PPIL6, ZBBX, PAPPA,
ACKR5, DDX42, ZXDB, GPR137, PGK2, MAPRE2, RAB3IL1, PHF3, QARS1, CTF1, TRO, EDDM3A, VPS52, IL17RA, RANBP17, LRRC1, SLC22A1, PNISR, KCNJ5, DUX4, CLBA1, GRIA1, LZTR1, TMEM135, WFS1,
TNP1, TLR3, IL1RAPL2, CTAGE1, KRT3, NPFFR1, DLEC1, VPS50, DNAJA4, SSTR5, CCS, TIMM17B, SEC14L4, KAT2B, ZNF500, TRIM15, UGT2B4, ZNF286A, HOXC11, PEX16, DVL3, EGF, GAB2, TMEM8B, EVC,
SLC25A1, TMLHE, SYT12, LOC100533997, POF1B, ABCA2, SEMA6B, TUG1, PIGQ, PPP1R16B, OR7C2, GLP1R, ARFGAP1, MCCC1, SERINC1, NR1I3, CYP7B1, TNKS, MYL10, BLNK, LRCH4, FAM110D, TRIP11, EPHB1, TRPS1,
SUPT5H, DCAF11, UBE2Q1, MFAP3L, RALGDS, LOC124907837, S1PR5, ZSCAN2, CANX, CRX, ADCY9, DAPK2, UBA52, MRTFB, ATP6V0C, VPS26A, B4GAT1, POU4F2, CHST12, RETREG3, RIPPLY3, PLEKHS1, YIPF6, KCNJ6, MATN4,
IFIH1, CHGA, DRC3, PLA2G4C, KCNH2, CFAP45, CRISP3, ZNF133, PTPN7, SNX7, HSF4, DDX4, ONECUT1, B3GALT5, B3GALT1, UGT2B10, PAFAH2, TMBIM6, SNAP29, ATP6V1F, ZHX2, TAC3, CHPF2, HUNK, DUSP13A

Decreased expression (1000):
C1QBP, MRPL12, TMEM109, PYGL, POLE2, RUVBL1, FABP5, MYC, TSEN2, SLC35F2, PSMG1, CD320, PFN1, PCNA, RPIA, INPP4B, MYBL2, EBNA1BP2, CYCS, PAFAH1B3, NME1, ACOT9, ADRB2, ABCE1, MSN,
FAM216A, CDK4, TIPIN, ELOVL6, NOP16, IER3, ZNF274, MRTO4, MAK16, BYSL, EZH2, ACOD1, NUP93, MSMO1, PUS1, TIPARP, DUSP4, TRAP1, PFAS, DNTTIP2, PPRC1, PUS7, FOSL1, PYCR1, RRS1,
DCK, ENOPH1, SRMS, DDIT4, MCM3, DPH2, OGFOD1, CCDC86, CCND3, CISD1, POLG2, NXT1, DCTD, SLC5A6, CDC45, NAT10, ENTR1, DUSP6, GRPEL1, FXN, PAK1IP1, TIMM9, BCS1L, POLR1G, SLC25A32,
PRMT5, PDSS1, PRPF4, MRPS2, TFB2M, RIOX2, COTL1, POLE3, RFC2, SIGMAR1, NFKBIA, AIMP2, FASTKD3, UCHL5, MRPL3, RPP40, QTRT2, RSU1, MCM10, NLRP2B, PSME3, PARP2, WDR43, PPARG, PRMT3,
OXCT1, TIMM23, BRIX1, PWP2, GINS2, RMI1, WDR12, PRMT1, NHP2, POLR2I, PAICS, NOL11, PUM3, LBR, GART, MTPAP, MRPL16, CDC6, MTERF3, RABEPK, RXYLT1, IPO4, NLE1, TUBA4A, CENPX,
TUBG1, RRP15, AK4, SPRY4, LOC128966622, EEF1E1, DCTPP1, TFB1M, GEMIN4, SDHAF3, MCM6, EXOSC5, GTF2A2, G3BP1, NPR2, UBE2N, URB2, DSN1, TRAPPC4, PA2G4, NOLC1, CTPS1, CDCA4, MAT2A, NPM3,
CLPP, NOP56, AARSD1, PARP1, TXNDC9, MRPS7, CBR1, DKC1, TTC4, SPPL2A, LSM6, TRIP13, MRPL42, DBF4, MRPL58, DAZAP1, COASY, XPNPEP1, POLR3K, RRP1B, GINS1, FTSJ1, METTL1, MRPL4, TAF1A,
UBE2G2, IARS1, IFRD2, AK8, WDR77, MRPS17, MTHFD1, NDUFB6, GNL3, POLR2K, ANXA7, TRMT61B, WDR74, YARS1, MAPKAPK5, NDC1, RRP9, HMGA2, OXLD1, NDUFAF1, TARBP1, MIS18A, RFC4, NAMPT, DONSON,
NAA15, CLN6, ITGAE, NIP7, MCUB, MRPL39, HEATR1, S100A8, EIF4E, POP7, CD44, PPY, GEMIN2, NOC3L, ADSL, POP5, DTL, HEATR3, PREB, NAE1, NCLN, ETV4, TOMM40, GLRX2, SRSF2,
BOP1, FJX1, UPP1, DUS1L, SLC37A4, EREG, SELENOT, CFAP298, HIF1A, DNMT1, NOP2, PSMA3, ICAM3, APOO, SMYD5, TRA2B, MCUR1, GCSH, CEP83, MRPL17, THUMPD2, SNRPB, HMGCS1, RPA3, ARHGDIB,
PMS1, JPT1, LSM7, PAM16, ATP5MC1, NOL8, NARS2, CLPX, VRK1, ZNF593, SAE1, FEN1, SRRD, INTS12, POGK, POLR2D, RFC5, TMX1, MAD2L1, MRPL35, TTC27, SNRPF, RIOX1, ERCC6L, PGAM4,
SNRPD2, TIMM8B, U2SURP, THOC7, TMEM185B, PPCDC, WDR3, EIF5, SUMF2, SRSF3, ERCC2, LRRC40, NUP85, RWDD2B, LSM4, PALB2, SMN2, NIT2, SYPL1, OIP5, CAB39, STOML2, RFC3, PCDHB11, ANXA3,
NELFCD, ETV1, SH3D19, TSC22D3, BSPRY, POLR1F, DDX56, EIF2B3, ADISSP, AGMAT, CENPU, TSR1, PGC, MAPKAP1, GINS4, AUNIP, MYCBP, CEP170, NDUFAF4, BICD2, TMEM147, LINC02762, HAUS7, PSMC3IP, POLA2,
DRAP1, CCNA2, NT5DC2, COQ2, DNM1, EXOSC2, TMEM126B, CCT6A, BCAP29, TOE1, KANSL2, EMP1, SRSF7, CCT5, EIF2S1, HNRNPAB, GTF2E2, TMA16, GPN3, PUF60, AURKB, RSAD1, LCMT2, TGFBR2, UBIAD1,
DNA2, DPM2, RAN, NUP42, UNG, TTI1, YRDC, PDF, CILP, SMYD2, TNFRSF12A, TEFM, LBHD1, DTYMK, WDR18, KIF14, PFDN2, PAXIP1, SETMAR, ITGA6, HOPX, NUP62, PSMA4, ISOC1, SURF2,
SNRNP40, RNPS1, IL4R, POMK, SMURF2, LYRM4, MECR, SNRPG, FAAP100, DDX28, TIMM44, LYRM1, USP39, TMEM204, USP1, ZBTB24, DHFR, CSK, CUTC, NUP155, ELAVL1, ZNF551, GTPBP4, COA4, TARS1,
AGPAT5, SRSF10, GPD1L, YWHAH, HSD17B10, IFITM3, GADD45GIP1, EXOSC9, AK6, MAP2K1, NOAZFP, GMFB, HAT1, PYCR3, NELFB, ASNS, TWNK, DIMT1, GTF2H4, ERH, LOC124905557, CDC7, ABCF2, PCCB, ARHGDIA,
CRLF3, NAV3, TCFL5, BZW1, SNRNP25, CAAP1, MTRR, NAA35, ADO, ABT1, GPS1, CHST10, LOC128966597, VCPKMT, GET3, SPOUT1, SUV39H1, EHD4, UTP20, TTI2, FCN1, PTPN12, NME6, PRPF31, DDX19A,
MRGBP, ANP32E, LRFN4, MCL1, TIMM13, SDHB, TIMM17A, MOK, HDHD5, PNO1, GTPBP3, TMX2, MRM2, AK2, WDHD1, HMOX2, TBCCD1, PUS7L, NVL, EMC6, PRPF19, POLR1D, MRPS35, PPA1, SLC25A11,
ANAPC1, ZBTB35, VSNL1, PLEKHJ1, MAP3K14, MRM3, ASB13, UTP6, CSTF1, F2RL1, GRB2, HDAC2, INSIG1, HSPA14, DUS4L, TIMM8A, PHLDA2, PLGRKT, ANAPC10, TOMM6, LRP8, INPP5F, MRPS16, TUBA1C, TFDP1,
LIAS, CDC20, SLIRP, MCAT, POLR3G, NDUFAF3, SMARCA4, WASF3, RNASE7, TRMT11, LIPT1, MCM5, GLRX, SLC20A1, SLC39A4, CCDC59, ARMCX5, LMNB1, MAPKAPK3, UQCRFS1, TK1, CIAPIN1, ISG20L2, PPP1R14B, PALS2,
TMEM33, SUPT16H, MID1IP1, MAPK1IP1L, COMMD10, TMEM43, DCAF17, NFIL3, HLA-DRB4, RUVBL2, BCCIP, GOT2, SKIC8, SNRPE, ALG6, NDFIP1, TEAD4, GATC, CASP8, CKLF-CMTM1, PSMB3, GTF2H2C, AKAP12, PTCD3, SYK,
METTL2A, MFHAS1, CYTL1, KANK1, POLA1, KIFBP, SLC25A10, MEMO1, IDI1, GALP, TLCD3A, CORO2B, SECISBP2, POLD2, MRPL15, QTRT1, LDHA, UMPS, AP3M2, PMPCA, DLAT, MELK, SF3A3, ADGRE1, CDC25A,
SSBP1, SDAD1, DFFB, PSTPIP2, LDLR, SEH1L, PYDC1, PDCD5, OGFRL1, SERPINB1, TCEAL4, SYNCRIP, ASPSCR1, PHC2, PSMD5, PAGR1, BCAT1, ANP32A, BZW2, MRPS31, NSMCE4A, OXSM, TDP1, TUBGCP5, DSCC1,
TMEM267, ZWILCH, DHCR7, GAR1, GUF1, RPUSD2, ZNF783, TAF4B, WDR4, APEH, ERAL1, GADD45B, SPG21, HSPBP1, IARS2, IMP4, PSMD12, ACTR3B, UTP3, REXO2, HACD1, KLF2, FKBP5, CDC42, FASTKD2,
SS18L2, TMEM14B, COL4A1, MRPS34, LRRC20, DDX39A, DNAJC9, ITPA, TACC3, LIPG, NUP37, GRSF1, TIAM1, EMG1, E2F3, SINHCAF, RPF1, NOC4L, OGDH, COMMD8, LOC102724023, SUZ12, WSB2, RAP1GDS1, ZNHIT3,
NUFIP1, PPP1R8, STK25, BCL7B, FGFBP1, POLR1E, CBLL1, TRIM27, ZNF23, ACOT7, PEX3, GMPPB, TOR4A, ACP6, MRPL37, GTF3C4, ZNF587B, MIS12, DNAJC15, VCAN, HEMK2, PLEK2, FKBP14, UCK2, MIOS,
RNASEH2A, ARF6, MPHOSPH9, EIPR1, AIDA, UBE2M, PSMD6, ASL, GCHFR, RPL39L, CSE1L, IMPA1, SMTN, FASTKD1, NFX1, EMC8, TLR2, STX10, CNIH4, YEATS4, GFOD1, LAMTOR2, GRWD1, ZNF146, CHAF1B,
ASTE1, STAC, SLC6A15, RFWD3, MRS2, PPP2R2A, COL4A2, IMPDH1, DHODH, CDK5R1, RRP7A, NETO2, NOL7, PGRMC1, POLR2E, GPN2, SLC25A13, MPHOSPH6, EXOSC8, RPP25, METTL8, ZBTB18, SMYD3, CAVIN1, GRB10,
SEMA4D, COG2, BHLHE40, IPO9, GLIPR1, MOGAT2, NEDD4, GYS1, CSTA, ID1, NUP107, CEP15, IER2, DENR, ASF1B, MCM7, VASP, UBA3, AASDHPPT, GTF2H5, CYTH1, MCM4, ARL4A, PES1, ACTN1,
ACOT8, GSPT1, ACYP1, SCARB1, POLD1, TMEM243, VARS1, NCBP1, NUP205, FXYD5, TTC12, TAF9, SACS, ACLY, URB1, SNRPA1, EIF3B, ANKRD40, URI1, PSMD11, KRR1, UBA5, HSD17B12, LY86, HMGN4,
MCMBP, SPRY2, AKAP11, ANXA2, AP1S1, ARMC8, DMAC2, GATAD2A, SQOR, LSM2, NELL2, ARPC5L, PRKAG2, UBE2NL, PRPS1L1, HPRT1, DGUOK, TFAM, NUP54, SRSF6, FLVCR2, CYP51A1, SRD5A1, XPO4, NUTF2,
UROS, CCNE2, LRRC59, ETV5, HACD3, DNAAF5, PDCL3, PDCD2, TOR3A, VBP1, TMEM123, ZFP36, SLC7A6, NQO2, RFK, AARS1, PTS, ADORA2B, COA7, ACTL6A, FADD, COQ3, TACO1, FKBP3, PRDX1,
PIK3R4, EEF2KMT, CCT2, LAS1L, SCML2, TMEM11, IL1A, CYREN, YWHAB, MRPL46, SLC27A5, UBE2D1, LSM5, RHOH, UBA2, SNRPB2, PGK1, B3GNT2, BACE2, TUBB6, DNM1L, CARM1, SDHAF1, MDN1, RHBDF2,
FARSA, PPA2, CPAP, IGFLR1, SLC43A3, TRMU, UQCR10, DEGS1, DHX9, STOML1, SUCLG2, IRAK1, NPLOC4, NUDT3, GPN1, HNRNPD, AHR, POLR2H, SLC25A15, RITA1, LIF, CNBP, MTO1, ACTR5, POLR2L,
UTP25, PPM1F, APRT, EIF4EBP1, FASTKD5, NOP10, CETN3, NEFM, AP1AR, CTNNB1, SSR3, CORO1A, SMAGP, ALG3, DSE, RAI14, RPH3A, CFP, EPRS1, HNRNPK, ENG, PSMD14, CHMP6, SLC25A12, RAI1,
HNRNPDL, PNPO, PSRC1, PRKAA1, AP2M1, JMJD4, TUBA3E, DHRS11, PSMD13, HGH1, TUBA1B, SEC23A, TPGS1, SCML1, HNRNPF, IGFBP7, APEX1, DESI2, DCBLD2, SPDL1, PRR7, SNU13, TMEM177, SLC2A6, ERAP2,
SNRK, TRDMT1, DNPH1, NTAQ1, BAG2, ATP5MF, SLC25A2, PHOSPHO2-KLHL23, ZBTB25, ATP5F1D, MKRN2, SET, CKAP4, CDC123, IMMT, CCT7, ARPC1B, RAB27A, BIRC5, HBEGF, RBL1, ELP5, FLAD1, YTHDF2, STMN1,
BRCA1, MNAT1, CLEC5A, GSAP, CLTB, PIK3R1, SERPINA2, ARRB2, ITGB5, DBR1, BNC2, PTGS2, RNF126, ORC6, HAPSTR1, TTLL12, TMEM39B, S100A2, MAPK9, SNX10, SLC43A1, HMGN1, VPS37B, INTS13, RFTN1,
NAP1L4, RHOA, ACY1, CDCP1, EPHA2, HSPBAP1, GLMN, COPS6, MTCH2, ZNF239, GMFG, AFG2B, MRPS27, BLMH, F3, PLXDC2, EGR1, RCL1, CDKN3, DMAP1, SLCO1B3, ITGB2, KYAT1, CASP3, KIF15

Gene list: CRCGN015_MCF10A.TP53.M_24H:G13
tanespimycin 10.0 um perturbation at 24 h in MCF10A.TP53.M (Carcinogenome)
